Gene list: MGS758 Murine age12wk left ventricle calorie restricted diet v WT GSE68646
Species: Mus musculus
Database: Enrichr library SysMyo Muscle Gene Sets
Study: GSE68646
Set type: genes differentially expressed in disease samples or models against controls
Resource: http://sys-myo.rhcloud.com/

Down-regulated or lower (121):
Klhl30, Zfp449, Scd2, Gimap4, Pmepa1, Tspan13, Qrsl1, Fkbp4, Slc41a3, Col6a2, Apln, Cmtm3, Pcdh12, Tmem50b, Plat, Mycn, Ndn, Tgfb1i1, Metrnl, Nrep, Mgat5, Enpep, Atp6v0a2, Manf, Alas1,
Paqr4, Cd38, Col15a1, C1galt1c1, Nfil3, Ints2, Dcakd, Nrp2, Tfrc, Plxnd1, Xpo1, Abhd17c, Actb, Atf5, Caprin1, Calm1, Elovl5, Klhdc8a, Fam114a1, Tnfaip1, B3galnt2, Aplnr, Ampd3, S1pr3, Fblim1,
Vasp, Zfp770, Sco1, Gm11451, Vegfa, Tmem14c, Bmal1, Pkdcc, Serpinh1, Slc39a10, Col4a1, Adgre1, Rnf213, Rflnb, Col3a1, Leo1, Mgl2, Gbp2, Adam17, Ppp1r3c, Itga6, Igsf1, Col1a1, Ywhaq, Slc18b1,
Srrt, Ptpn4, Egln3, Smarce1, Islr, Pls3, 1110002E22Rik, Lingo3, Phf11d, Gask1b, Cd93, Sparc, Krt222, Emcn, Lpgat1, Cited4, Dab2, Fam81a, Arhgap18, Egr1, H3c15, Tubb2a, Sh3bgr, Ptprc, Col6a3,
Ncbp2, Adam19, Lcp1, Josd2, Manba, Tspan2, Itgb6, Adamts9, Wnt5a, B4galt6, Chordc1, Kctd12b, Col4a2, Kctd12, Pea15a, Tmem88, Tppp3, Ice1, Col6a1, Marcks, Cmtm6
